# GCK

Organism: Homo sapiens
Source: Harmonizome dataset LINCS L1000 CMAP CRISPR Knockout Consensus Signatures
Set type: gene perturbation
Association: gene-gene associations by differential expression of gene A following perturbation of gene B
Measurement: gene expression by L1000 assay

glucokinase (hexokinase 4). Hexokinases phosphorylate glucose to produce glucose-6-phosphate, the first step in most glucose metabolism pathways. Alternative splicing of this gene results in three tissue-specific forms of glucokinase, one found in pancreatic islet beta cells and two found in liver. The protein localizes to the outer membrane of mitochondria. In contrast to other forms of hexokinase, this enzyme is not inhibited by its product glucose-6-phosphate but remains active while glucose is abundant. Mutations in this gene have been associated with non-insulin dependent diabetes mellitus (NIDDM), maturity onset diabetes of the young, type 2 (MODY2) and persistent hyperinsulinemic hypoglycemia of infancy (PHHI). [provided by RefSeq, Apr 2009] (NCBI Entrez Gene Database, 2645)

Increased expression (245):
CXCL14, GNAS, FGFR3, SELENOP, ASPN, FCGBP, XIC, TIMM22, APOD, RNASE1, RPA3, POLE2, DCXR, SAMSN1, CDCA4, GATM, OLFM1, NTS, ID4, SLC19A2, IL17RB, TIMP3, PTPRN2, MNAT1, AOC1,
TENT5A, TFPI, SRC, SRGN, BIRC5, IMPA2, PRKAR2B, GPC3, SLC4A4, HADHA, AK4, TMT1A, PCK1, DNASE1L3, ARID4A, DCK, OLFM4, ARL6IP1, MFAP5, PRDX2, SLC38A1, SLC75A1, ZMIZ1, LTBP1, TGFBR3,
GUCY1B1, RTN2, SPINK1, NANOG, COL14A1, NID1, ADH1B, ALB, TMEM14A, MDFIC, CXCL12, FAM3C, DCLK1, SUB1, TAC1, LYZ, GOLGA8H, ANPEP, PDGFD, PLSCR4, HMGB2, DNMT3B, TMEM47, CDKN2C, TMEM176A,
TMEM38B, ADH1C, CLCA1, SMAD7, CPVL, TFDP1, C7, NR2F1, TMSB15A, PLPBP, TPBG, DUT, CHD7, ZIC1, DST, SCD, PEG3, SUPV3L1, CCNF, AMD1, LYVE1, AKR1C2, SLC37A4, MB, FGF9,
CBX3, GINS2, SPRY1, EIF5A, CCNA2, DLGAP5, CLEC3B, MEOX2, CALCA, SIVA1, VCAM1, GOLGA8A, HMGB3, SLC2A4RG, STK26, REG3A, CAPN6, FRY, ABCA8, PLS3, SIX1, NBPF10, ACKR3, AKR7A2, HELLS,
ANP32E, DOK5, GCA, PLA2G2A, TNNT1, CLC, LGALS13, GINS1, OXTR, RNPS1, LAMA2, EGR2, PRRC2C, GSTM3, TXNDC9, SETBP1, MPDZ, PKM, CDC20, TSPAN7, ARID4B, CRABP2, ADGRF5, ERLIN2, B3GNT1,
PLEKHB1, ELP1, SHOX2, PLOD2, LEFTY1, DIRAS3, COL3A1, MAPK6, PDLIM7, AGTR1, GRAMD1C, MMP2, PIMREG, OIP5, PRKAR1A, DHRS2, NRN1, HNMT, TFF3, CDH2, PLN, KDM6A, DPYD, SNRPG, ALPL,
OLFML2A, THBS1, TYROBP, RPS4Y1, CHRNA1, CD300A, CAPZA2, FXYD6, PCP4, LRRC17, FST, GBA3, PENK, INSIG1, PRIM1, SLIT2, RCN2, ABCD3, SPARCL1, CDK1, MAGEA12, PIPOX, TRIO, NUSAP1, PSRC1,
SLC35G2, IDH2, TMX1, NELL1, SLC25A13, EIF4E, SPRY2, LBR, GEM, SMC1A, CASP1, SPEN, PBLD, ICMT, DHFR, LAPTM5, ATP1A2, LSM2, FABP7, MGP, SEC23A, MCM5, XYLT1, TNNC1, PRR11,
GJA1, PDGFRL, COPS4, LMNB1, DDHD2, RNF167, LST1, TUBB2B, HMGN5, SOX11, CFH, FRZB, PID1, AKR1C1, TCEAL9, FOXF1, BRD4, CHEK2, DCN, PITX3

Decreased expression (232):
HSPA1A, CD55, CDKN1A, MMP1, INHBA, KLK11, ASNS, INPP4B, IFI27, CA2, HMOX1, KRT7, LTF, PERP, GPRC5A, ISG20, RELB, MX1, LAMB3, S100A7, TIPARP, ABCC4, TPD52L1, MAGEA3, KRT18,
SOX4, YBX3, KRT14, LAMC2, SLC44A4, CXCL8, CST1, IL6, FN1, COG7, SLPI, SLC1A1, GRB7, AMDHD2, QPCT, NPR3, ERBB3, ETFB, AKAP8L, FHL2, KYNU, MAP7, ARNT2, FXYD2, CSTA,
PRSS23, ADAMTS1, SLC31A2, BIK, PLK2, PDZK1IP1, POLDIP2, CD52, GPX1, KRT15, S100A11, ZBED2, IRS2, NUPR1, LRP4, DNAJB2, PPP1R15A, RFTN1, TGM2, ITM2C, DUSP10, HSPA6, MYOF, ASS1, ACP3,
NPIPB3, NXN, ID3, RGS10, STOM, PIP, LTB, DNAJB1, BPHL, DSP, TRIB3, ACP5, CYP4B1, ATF7IP, TNFRSF10B, SLC25A46, GNPTAB, COCH, MLPH, MAGEA4, ANXA3, AZGP1, IGF2R, PMAIP1, TAP1,
BIRC3, P3H2, NLRP2, TFAP2C, AQP3, TIMP1, CHAC1, PEG10, ATF3, FGG, ID1, MSMB, KRT19, EGR1, WFDC1, AIM2, RND3, PFDN2, SAT1, SERPINE2, TGFBI, TFPI2, PRAME, RCBTB2, LGALS2,
SERPINB2, NKX3-1, MMP12, PLPP2, CHST11, BAMBI, EFNA1, RSL1D1, ERAP2, CXCL5, MSLN, PHLDA2, COL9A2, CXADR, TNFRSF12A, KLK10, SERTAD2, PSAP, ACSL1, H2BC12, CNPY3, KLHL24, CFB, VGLL4, CXCL1,
CXCL2, GADD45A, ABHD4, EGFL6, ADRB2, GPNMB, RETREG1, MAGEA1, INPP1, GALNT14, CCL20, NEU1, L1CAM, CAMK2N1, RBCK1, CDC34, EPHA2, PON3, RARRES1, PITX1, HECA, TACC2, WDR45, CRYAB, SPINT2,
RTCA, DUSP4, SLC18A1, PI3, MET, H2BC5, GSTZ1, MAL, SQSTM1, NFKBIA, SLC2A6, VNN1, NVL, PLAAT3, TSC22D1, MAPKAPK2, PCBD1, SLC25A37, BCL11A, STAT1, DNAJC2, CD1E, NAGK, MICAL2, RFX5,
CDH1, IRS1, NBL1, TGFA, PCNA, TMPRSS2, ZMAT3, TACSTD2, TM4SF1, LBH, KRT5, GPRC5C, CNPY2, DMTF1, IL1B, NQO2, MYRF, CD2, LGALS3BP, KLF6, WIPI1, STX4, BTG2, MBNL2, LEF1,
PYGB, LUM, CALCOCO2, CDC42, SLC3A1, P4HA2, CDK7

Link: https://ncbi.nlm.nih.gov/gene/2645
